Organism: Homo sapiens
Source: Enrichr library LINCS L1000 Chem Pert
Set type: genes differentially expressed after treatment with a drug or compound
Resource: https://clue.io/

Up-regulated or higher (99):
- FRS2 (fibroblast growth factor receptor substrate 2)
- FGF14 (fibroblast growth factor 14)
- LSM14A (LSM14A mRNA processing body assembly factor)
- PODNL1 (podocan like 1)
- TRAM2 (translocation associated membrane protein 2)
- FGA (fibrinogen alpha chain)
- CLASP2 (cytoplasmic linker associated protein 2)
- CAPRIN1 (cell cycle associated protein 1)
- PARP2 (poly(ADP-ribose) polymerase 2)
- B3GALT4 (beta-1,3-galactosyltransferase 4)
- PPP1R14B (protein phosphatase 1 regulatory inhibitor subunit 14B)
- TMT1A (thiol methyltransferase 1A)
- ZNF839 (zinc finger protein 839)
- DLX5 (distal-less homeobox 5)
- MTMR8 (myotubularin related protein 8)
- NPEPL1 (aminopeptidase like 1)
- PRX (periaxin)
- AAGAB (alpha and gamma adaptin binding protein)
- CD44 (CD44 molecule (IN blood group))
- ITSN1 (intersectin 1)
- CCKAR (cholecystokinin A receptor)
- RGS5 (regulator of G protein signaling 5)
- SLC22A1 (solute carrier family 22 member 1)
- REEP4 (receptor accessory protein 4)
- DCTN5 (dynactin subunit 5)
- EDA2R (ectodysplasin A2 receptor)
- CD80 (CD80 molecule)
- DKC1 (dyskerin pseudouridine synthase 1)
- KCNK7 (potassium two pore domain channel subfamily K member 7)
- ARHGAP12 (Rho GTPase activating protein 12)
- ABCA5 (ATP binding cassette subfamily A member 5)
- RPA1 (replication protein A1)
- CORO1A (coronin 1A)
- FAM168A (family with sequence similarity 168 member A)
- SOX11 (SRY-box transcription factor 11)
- PLXNA1 (plexin A1)
- SSTR3 (somatostatin receptor 3)
- PPP1R13L (protein phosphatase 1 regulatory subunit 13 like)
- RHOV (ras homolog family member V)
- NQO2 (N-ribosyldihydronicotinamide:quinone dehydrogenase 2)
- ARHGAP35 (Rho GTPase activating protein 35)
- ADCY2 (adenylate cyclase 2)
- HLF (HLF transcription factor, PAR bZIP family member)
- KATNA1 (katanin catalytic subunit A1)
- DTWD1 (DTW motif tRNA-uridine aminocarboxypropyltransferase 1)
- PLSCR2 (phospholipid scramblase 2)
- MACF1 (microtubule actin crosslinking factor 1)
- RFPL2 (ret finger protein like 2)
- BMP10 (bone morphogenetic protein 10)
- NCK2 (NCK adaptor protein 2)
- ERG (ETS transcription factor ERG)
- ITGB4 (integrin subunit beta 4)
- SPINK2 (serine peptidase inhibitor Kazal type 2)
- IFNA2 (interferon alpha 2)
- BCL2 (BCL2 apoptosis regulator)
- POLR1HASP (POLR1H antisense, pseudogene)
- IGHM (immunoglobulin heavy constant mu)
- ELP4 (elongator acetyltransferase complex subunit 4)
- PROM1 (prominin 1)
- MTA2 (metastasis associated 1 family member 2)
- ZNRF4 (zinc and ring finger 4)
- COPZ2 (coat protein complex I subunit zeta 2)
- TRAPPC3 (trafficking protein particle complex subunit 3)
- SERPINB13 (serpin family B member 13)
- AURKA (aurora kinase A)
- PTPN21 (protein tyrosine phosphatase non-receptor type 21)
- SIKE1 (suppressor of IKBKE 1)
- DDX60 (DExD/H-box helicase 60)
- LAMB4 (laminin subunit beta 4)
- ARIH1 (ariadne RBR E3 ubiquitin protein ligase 1)
- COPZ1 (coat protein complex I subunit zeta 1)
- OPRM1 (opioid receptor mu 1)
- HNRNPA0 (heterogeneous nuclear ribonucleoprotein A0)
- RREB1 (ras responsive element binding protein 1)
- SLC29A1 (solute carrier family 29 member 1 (Augustine blood group))
- ZNF84 (zinc finger protein 84)
- CLCNKB (chloride voltage-gated channel Kb)
- NR0B1 (nuclear receptor subfamily 0 group B member 1)
- ZP2 (zona pellucida glycoprotein 2)
- CD52 (CD52 molecule)
- CHERP (calcium homeostasis endoplasmic reticulum protein)
- CPNE3 (copine 3)
- DMWD (DM1 locus, WD repeat containing)
- PKLR (pyruvate kinase L/R)
- NR0B2 (nuclear receptor subfamily 0 group B member 2)
- NRXN2 (neurexin 2)
- CMPK1 (cytidine/uridine monophosphate kinase 1)
- RPL18 (ribosomal protein L18)
- CRBN (cereblon)
- CD59 (CD59 molecule (CD59 blood group))
- CACNB2 (calcium voltage-gated channel auxiliary subunit beta 2)
- SLC3A2 (solute carrier family 3 member 2)
- PLXND1 (plexin D1)
- IDS (iduronate 2-sulfatase)
- COPS6 (COP9 signalosome subunit 6)
- KNL1 (kinetochore scaffold 1)
- CLDN15 (claudin 15)
- CEP57 (centrosomal protein 57)
- EPOR (erythropoietin receptor)

Down-regulated or lower (84):
ABCC8 ADAMTS8 AKIRIN2-AS1 ALDH1L1 ALDH7A1 AMPD2 APEH API5 APIP ARID4B ASGR2 ATN1 ATP5MJ CACNB1 CALD1 CD6 CD81 CDC14A CDC14B CDHR1 CHRM3 CHRNA5 CKB COG2 COPS7B
CPS1-IT1 CREM CRKL CYLD CYP1B1 DDX41 DGCR8 DNAL4 DOP1A DPP4 EGFR EGR1 EHD3 EIF3M ENPP1 EPS15 ERG28 FAF1 FAM107A FBXO41 FCER2 FGF1 FMO2 GGPS1 GNL3L
GPATCH3 HCK HDAC4 HLA-DPA1 HLA-DQB1 IGF1R INO80B ITGB3BP KDM3A KIF15 KRT8P12 LMO4 MAMLD1 MKNK1 NFE2L1 NGRN PDGFRL PHKG2 PRKAR1A PRKAR1B RAB21 RITA1 RPAIN RTN2 SATB1
SKIC8 SNX11 STXBP2 TEDAR TJAP1 TLK2 VAPB WASHC5 ZDHHC11

Gene set: CPC014 HCC515 6H-BRD-A80960055-10.0
